Organism: Rattus norvegicus
Source: Enrichr library Drug Perturbations from GEO
Set type: genes differentially expressed after treatment with a drug or compound
Resource: http://www.ncbi.nlm.nih.gov/geo/

Up-regulated or higher (311):
Aadat Aars1 Aass Abca6 Abcg5 Acot3 Acot5 Acox1 Acox3 Acsm2 Acta1 Actn2 Actn3 Acy3 Afm Agmo Agtr1a Aig1 Ak4 Akr1c13 Akr1d1 Aldh1a1 Aldh9a1 Alg10 Amy1
Anxa3 Aox3 Apmap Apoa2 Apon Apool Arhgap17 Arhgap24 Atf5 Avpr1a Baat Bbox1 Bckdhb Bco2 Bet1 Bhmt Btg2 C1r C2 Cacybp Cald1 Canx Capns1 Ca5a Cat
Cd14 Cd36 Cfhr2 Chka Cidea Ckm Clca5 Cldn1 Clpx Cmpk1 Copb1 Cox6a2 Cox7a2l Cox8b Cpq Crem Crot Crp Cth Ctla2a Ctnnb1 Ctsc Cxcl9 Cyp2b15 Cyp2c11
Cyp2c13 Cyp3a18 Cyp3a23-3a1 Cyp4a1 Cyp4a2 Cyp4a3 Dars2 Ddah1 Ddit4 Decr1 Depdc7 Dhtkd1 Dld Dnmt3b Dram2 Ech1 Echs1 Eef1b2 Eif2s1 Elovl5 Eps8l2 Etfdh Ethe1 Fabp7 Fam151b
Fech Fgf21 Fkbp9 Fnbp1l Foxa3 G6pc1 Gclc Gjb2 Gldc Gna12 Gng10 Gnmt Golph3 Gspt1 Gsr Gsta2 Gstm2 Gsto1 Gstt2 Hadhb Hagh Hao1 Hao2 Hibch Hmgcl
Hnrnpa2b1 Hnrnpl Hsd11b1 Hsd17b10 Hsd17b6 Hspb6 Id2 Ide Igfbp1 Igfbp2 Igtp Insig2 Itgb1 Itm2b Jak1 Klhdc8a Klkb1 Krt10 Kynu Lactb Lage3 Lamp2 Laptm4b Larp1b Lcmt1
Ldha Lgals5 Litaf Lmbrd1 Lpl Lrp11 Lrpprc Lrrc42 Ltap1 Lyplal1 Man1a1 Man1a2 Mb Mbl2 Mfge8 Mindy3 Mmadhc Mmd2 Mpi Mrc1 Mrpl18 Mrps10 Mrps34 Mtpn Myh7
Myl1 Myl11 Myl3 Myot Myoz2 Ncald Nckap1 Ndufaf6 Ndufb8 Notum Npm1 Nr0b2 Nr1i3 Nucks1 Olr59 Osgin1 Oxr1 Paics Parp16 Pck1 Pctp Pdia5 Pdia6 Pdk4 Pigy
Pik3ap1 Plekhb1 Plin2 Plpp2 Plpp3 Pls3 Pole4 Polg Ppp1cb Ppp1cc Ppp1r3c Ppp3r1 Prelid1 Prkacb Prpf38a Prss23 Psmc1 Ptgr2 Pum2 Qdpr Rab1a Rab30 Rab3d Rack1 Rad51d
Rapgef4 Rarres1 Rbm39 Rdh16 Rdx Rexo2 Glmp Dele1 Rhoa Rhod Rmdn2 Rnf115 Rpl21 Rpl27 Rpl7 Rps2 Rps3 Rps9 Rraga Rsrc2 RT1-CE16 Rtel1 Rtn4 Sar1b Saraf
Sav1 Sdf2 Sdha Serinc1 Serpina7 Sez6 Sgk1 Sh3bgrl Sirt3 Slc16a1 Slc25a20 Slc25a47 Slc34a2 Slc3a2 Slc46a3 Slc6a6 Slco2b1 Smpdl3a Snw1 Sod2 Spink1 Srd5a1 St3gal6 Sult1b1 Sult1c3
Sypl1 Taf15 Tcea3 Tmco1 NEWGENE_1311937 Tmem140 Tmem176b Tmem252 Tmt1a Tnnc2 Tnni2 Tnnt3 Tomm22 Tpm1 Tpst1 Trappc8 Tsen15 Ttpa Tubb2a Txnip Tymp Ubxn4 Ugt1a1 UGT1A6 Ugt1a7c
Umps Slc22a28 Slc22a30 Vamp7 Vapa Vps41 Vsig4 Wfdc2 Yipf4 Zfand5 Znrf2

Down-regulated or lower (289):
Rpl30 F2r Epn1 Tle5 Nxpe4 Ier3 Acsl4 Snrpn Cdo1 Lancl1 Srebf1 Gnl2 Ica1 Homer2 Slc28a2 Ndufaf4 Eci3 Fam32a Adi1 Atp1a1 Adk Ifi27 Zfp354a Lipa Tor2a
Dusp6 Hspa14 Cxcl1 Csrp2 Gck Gys2 Cavin3 Mknk2 Mad2l1bp P2ry2 Becn1 Mta1 Inpp5b Phgdh Plin3 Vkorc1l1 Cyp7a1 Thrsp Fkbp5 Map2k3 Rbm42 Gda Oasl2 Slc25a25 Cavin2
Ifi47 Nfix S100g Slc26a1 Rab18 G6pd Cyp1a1 Dusp1 Tspyl4 Acat2 Dis3l Mrpl52 Med9 Sds Pbsn Chlsn Scap Dbil5 Stip1 Sc5d Cebpg Pklr Eapp Mrps5 Nt5e
Mrpl15 Ndufv3 Usp10 Lyve1 Psmb9 Asgr1 Coq10b Slc39a5 Hmgn1 Ip6k1 Mkks Hsd17b7 A2m Sdr42e1 Col5a1 Saa4 Acly Irf9 Cdh1 Pgls Fitm2 Itga1 Zbtb7a Uox Adap2
Tsku Pxmp4 Rasd1 Cebpa Abhd6 Scand1 Ppp4r2 Apba3 Thrb Prkaca Serpinb9 Prg4 Por Casp12 Rgn Cnih1 Hsd17b12 Add3 Hddc3 C4b Lpin1 Chp1 Trappc3 Slfn3 Npdc1
Slc6a9 Polr1b Ubd Cyp2j3 Tmem9 Cmip Hebp1 Myc Capzb Lamtor2 Fkbp8 Nr1d1 Arhgdia Gadd45g Foxa2 Tmtc4 Polg2 Slc2a5 Eif2b1 Acss2 Irf7 Ell Cyba Pten Rcan1
P2rx4 Nampt Pdgfa Col1a2 Sigirr Plekhf2 Usp7 Egln2 Tmpo Csad Gatad2b Parg Cyp8b1 Med19 Pla2g6 Pfkfb1 Sbno2 Afp Hsp90aa1 Mon1a Rasa1 Hmgcr Tut4 Sqle A1bg
Fads2 Pla2g12a Spindoc Ccdc134 Zfp36l2 Ptprd Kcnc3 Dhx30 Nnmt Cd2bp2 Mybbp1a Sall1 Os9 Tent5a Vim Timm10 Orai1 Adgrb2 Mvd Noct Skic2 Cenpb Atp5mk Timm8b Cebpb
Pf4 Mttp Tent4a Slc7a5 Polrmt Slc38a3 Rfx1 Aacs Pomp Mst1 RT1-A2 Trak1 Gnai2 Spart Ednrb Mrpl41 Scly Nfia Hsd17b2 Trim8 Nbn L3hypdh Chpf Soat2 Tsc22d3
Wfdc21 Sv2b Gpd1 Cotl1 Slc4a2 Akr1b7 Tuba1a Usp2 C6 Slc17a9 Upp1 C5h1orf122 Cpn1 Rtp4 Mt1a Tnfsf13 Synrg Pfkl Eln Cfp Plbd2 Chordc1 Tmem50b Nos3 Tmem160
Hacd3 Tax1bp1 Nop58 Mx1 Nfe2 Ddx18 Ppa1 Adra1b Onecut1 Map1lc3a Atp5f1b Klf13 Nfib Il6r Cbx8 Ly6e Sin3a Per1 Krt8 Ddx24 Cpa2 Comtd1 Zfp36 Gadd45a Rdh7
Axin2 Ormdl3 Apof Klf15 Amd1 Rabl6 Per2 Tfg Junb Apbb3 Clptm1 Pdp2 Eif2ak1 Ugcg

Gene set: PBDE 47 95170 rat GSE19868 sample 3393
Study: GSE19868
